# CPC002 HCC515 24H-pd 160170-10.0

Organism: Homo sapiens
Source: Enrichr library LINCS L1000 Chem Pert
Set type: genes differentially expressed after treatment with a drug or compound
Resource: https://clue.io/

Up-regulated or higher (31):
- ATP5MJ (ATP synthase membrane subunit j)
- PMM2 (phosphomannomutase 2)
- AKAP13 (A-kinase anchoring protein 13)
- PMAIP1 (phorbol-12-myristate-13-acetate-induced protein 1)
- PTK2B (protein tyrosine kinase 2 beta)
- AMDHD2 (amidohydrolase domain containing 2)
- CD40 (CD40 molecule)
- SYNGR3 (synaptogyrin 3)
- IGHM (immunoglobulin heavy constant mu)
- ANK2 (ankyrin 2)
- PTMA (prothymosin alpha)
- ARID1A (AT-rich interaction domain 1A)
- HSPH1 (heat shock protein family H (Hsp110) member 1)
- AURKA (aurora kinase A)
- CANT1 (calcium activated nucleotidase 1)
- ALDOB (aldolase, fructose-bisphosphate B)
- CDHR1 (cadherin related family member 1)
- CBLB (Cbl proto-oncogene B)
- GCAT (glycine C-acetyltransferase)
- BMP15 (bone morphogenetic protein 15)
- B3GALT1 (beta-1,3-galactosyltransferase 1)
- TMEM258 (transmembrane protein 258)
- ERLIN1 (ER lipid raft associated 1)
- SMC1A (structural maintenance of chromosomes 1A)
- ERGIC3 (ERGIC and golgi 3)
- NPEPL1 (aminopeptidase like 1)
- AMT (aminomethyltransferase)
- CCR3 (C-C motif chemokine receptor 3)
- CEP97 (centrosomal protein 97)
- TJP1 (tight junction protein 1)
- AMZ2 (archaelysin family metallopeptidase 2)

Down-regulated or lower (43):
ABCA5, ABCA6, ABCF2, ANK1, ARMC6, CCDC30, COCH, COIL, DOCK6, DTNA, DTNB, FTSJ1, GAPDH, GNL3L, HAVCR1, HUS1, ICOS, IFFO1, IMPG1, IPO5, ITGA4, KIF15, KIF17, LHCGR, MARS1,
NALF2, NPR1, NPRL3, NR4A3, NRP1, PHC1, PIGF, PIK3C2B, PPIA, PUF60, SKP1, SOS2, TAOK2, TBC1D1, TOR1AIP1, TRIM13, YRDC, ZNF768
